Organism: Homo sapiens
Source: Enrichr library LINCS L1000 Chem Pert
Set type: genes differentially expressed after treatment with a drug or compound
Resource: https://clue.io/

Up-regulated or higher (110):
- ABCE1 (ATP binding cassette subfamily E member 1)
- ADAMTS8 (ADAM metallopeptidase with thrombospondin type 1 motif 8)
- ADCK2 (aarF domain containing kinase 2)
- AKIRIN2-AS1
- AKR1A1 (aldo-keto reductase family 1 member A1)
- APOA1 (apolipoprotein A1)
- ARHGAP28 (Rho GTPase activating protein 28)
- ARMCX6 (armadillo repeat containing X-linked 6)
- ATP6V0A1 (ATPase H+ transporting V0 subunit a1)
- BIN3 (bridging integrator 3)
- C1orf56 (chromosome 1 open reading frame 56)
- CACNB2 (calcium voltage-gated channel auxiliary subunit beta 2)
- CD40 (CD40 molecule)
- CLCNKB (chloride voltage-gated channel Kb)
- CLU (clusterin)
- CNOT3 (CCR4-NOT transcription complex subunit 3)
- CNOT8 (CCR4-NOT transcription complex subunit 8)
- COCH (cochlin)
- COL4A3 (collagen type IV alpha 3 chain)
- COX7B (cytochrome c oxidase subunit 7B)
- CRHR2 (corticotropin releasing hormone receptor 2)
- CWC25 (CWC25 spliceosome associated protein)
- DR1 (down-regulator of transcription 1)
- DTNA (dystrobrevin alpha)
- ENSA (endosulfine alpha)
- EPB41L1 (erythrocyte membrane protein band 4.1 like 1)
- ESR1 (estrogen receptor 1)
- FERMT2 (FERM domain containing kindlin 2)
- FOXM1 (forkhead box M1)
- GNAT1 (G protein subunit alpha transducin 1)
- GNL3L (G protein nucleolar 3 like)
- HAVCR1 (hepatitis A virus cellular receptor 1)
- HIC2 (HIC ZBTB transcriptional repressor 2)
- HTR3A (5-hydroxytryptamine receptor 3A)
- IFI44L (interferon induced protein 44 like)
- IFNGR1 (interferon gamma receptor 1)
- IL17RB (interleukin 17 receptor B)
- IL22RA1 (interleukin 22 receptor subunit alpha 1)
- INPP5B (inositol polyphosphate-5-phosphatase B)
- ITGB2 (integrin subunit beta 2)
- KCNK5 (potassium two pore domain channel subfamily K member 5)
- KIF15 (kinesin family member 15)
- KLHL35 (kelch like family member 35)
- KLK8 (kallikrein related peptidase 8)
- KNL1 (kinetochore scaffold 1)
- KRT84 (keratin 84)
- L1CAM (L1 cell adhesion molecule)
- LAMA1 (laminin subunit alpha 1)
- LDOC1 (LDOC1 regulator of NFKB signaling)
- LMO4 (LIM domain only 4)
- MMP1 (matrix metallopeptidase 1)
- MOCS2 (molybdenum cofactor synthesis 2)
- MPP3 (MAGUK p55 scaffold protein 3)
- MUC3A (mucin 3A, cell surface associated)
- NEU2 (neuraminidase 2)
- NOL7 (nucleolar protein 7)
- NPR2 (natriuretic peptide receptor 2)
- NPR3 (natriuretic peptide receptor 3)
- NQO2 (N-ribosyldihydronicotinamide:quinone dehydrogenase 2)
- NRP1 (neuropilin 1)
- OAZ2 (ornithine decarboxylase antizyme 2)
- ODAD2 (outer dynein arm docking complex subunit 2)
- P2RY2 (purinergic receptor P2Y2)
- PATJ (PATJ crumbs cell polarity complex component)
- PID1 (phosphotyrosine interaction domain containing 1)
- PIGF (phosphatidylinositol glycan anchor biosynthesis class F)
- PLSCR2 (phospholipid scramblase 2)
- PLVAP (plasmalemma vesicle associated protein)
- PLXDC1 (plexin domain containing 1)
- PLXNA1 (plexin A1)
- PLXNB1 (plexin B1)
- PMPCB (peptidase, mitochondrial processing subunit beta)
- PODXL (podocalyxin like)
- POLB (DNA polymerase beta)
- POLR3F (RNA polymerase III subunit F)
- POP5 (POP5 ribonuclease P/MRP subunit)
- PPFIBP2 (PPFIB scaffold protein 2)
- PPIA (peptidylprolyl isomerase A)
- PPP2R5A (protein phosphatase 2 regulatory subunit B'alpha)
- PPP6R1 (protein phosphatase 6 regulatory subunit 1)
- PRMT2 (protein arginine methyltransferase 2)
- PTPRC (protein tyrosine phosphatase receptor type C)
- PVR (PVR cell adhesion molecule)
- RENBP (renin binding protein)
- RFX1 (regulatory factor X1)
- RIMS2 (regulating synaptic membrane exocytosis 2)
- RNASEH2A (ribonuclease H2 subunit A)
- RTN3 (reticulon 3)
- SEC63 (SEC63 protein translocation regulator)
- SERPINB3 (serpin family B member 3)
- SLC17A2 (solute carrier family 17 member 2)
- SLC22A1 (solute carrier family 22 member 1)
- SLC29A1 (solute carrier family 29 member 1 (Augustine blood group))
- SLC30A10 (solute carrier family 30 member 10)
- SLC35E2A (solute carrier family 35 member E2A (pseudogene))
- SLC38A6 (solute carrier family 38 member 6)
- SLC38A7 (solute carrier family 38 member 7)
- SNAPC3 (small nuclear RNA activating complex polypeptide 3)
- SNCA (synuclein alpha)
- SOD2 (superoxide dismutase 2)
- SPDL1 (spindle apparatus coiled-coil protein 1)
- SPINK2 (serine peptidase inhibitor Kazal type 2)
- SQLE (squalene epoxidase)
- SRC (SRC proto-oncogene, non-receptor tyrosine kinase)
- SRPK3 (SRSF protein kinase 3)
- TBX10 (T-box transcription factor 10)
- TF (transferrin)
- TMEM144 (transmembrane protein 144)
- ULK2 (unc-51 like autophagy activating kinase 2)
- UTP25 (UTP25 small subunit processome component)

Down-regulated or lower (131):
HSD17B12 GSTZ1 HS2ST1 BMP7 CCL18 ADRB2 HLF RBM15B CEP83 BAG4 EIF1 AKR1C1 CCDC81 EPS8 TCERG1 ADAMTS9 NPRL2 CD86 GABRE MAPKAPK5 B4GALT1 DCP1A SKIC2 ADSS2 CCDC40
CLDN3 C2 TP53 GGCX RSRP1 APOC4 CHRNG UBE2J1 HNRNPH3 ASPN ASIC3 CRLF2 CCDC106 MPZL1 BACE2 FBLN5 DCPS RBM6 HDC BTBD3 FAM13A DAG1 HADHB ALDOAP2 PIN1
NFE2L2 ALX3 COBLL1 PCK2 GATA3 PMP22 CELSR3 MNAT1 DLG3 CD55 DPYD COL4A1 PLPP1 CRELD1 GALNT3 ABCG1 CCDC33 EPHB3 CALCOCO1 ARID4B ADAMTS7 FGFR2 ARFGEF1 CCL5 ACOX3
PGRMC1 TXNDC9 FBXW10B ACTG1 COASY CTNND1 ABCF3 DBP INPP1 LAMA3 HLTF BSPRY RARB IFNA2 BECN1 BMAL1 TIMM17B CROCC ADM TPD52L2 XPNPEP2 AP3S2 CREBZF AVIL HGFAC
DPT GH1 CCHCR1 FRZB NPBWR2 TSPAN4 RFC2 EHMT1 CD163 PLA2G4A RAI14 CEP57 ABCC6 NTRK2 HIKESHI JADE2 HNRNPH2 EDA CREB3L1 LINC00588 LINC01565 SMNDC1 CCDC25 TOR1AIP1 AOX1
HEXIM1 ATP1B1 ASGR2 MAPKBP1 CDC42BPA PRKACA

Gene list: CPC006 NCIH508 6H-np-001236-40.0
